# MGS755 Murine age12wk left ventricle atorvastatin treated v WT GSE23101

Organism: Mus musculus
Source: Enrichr library SysMyo Muscle Gene Sets
Set type: genes differentially expressed in disease samples or models against controls
Resource: http://sys-myo.rhcloud.com/

Up-regulated or higher (72):
4933438B17Rik AI661453 Aif1 Aldoart1 Alppl2 Arfgap2 Arhgef17 Arl4d Arrdc2 Atp7a Basp1 Bdh2 Bhlhe40 Cacna2d3 Carns1 Cdc25b Cers6 Cks1b Clcnkb Cldn8 Clec10a Cyp24a1 Cyp2s1 Dbp Dlc1
Dnajc17 Dusp5 Fgf8 Gadd45g Gipc1 Glod4 Gm10643 Gm11476 Gm15506 Hsd17b7 Hycc1 Ino80d Krt19 Lad1 Lrrc51 Macroh2a2 Magi3 Mdn1 Mid1ip1 Msln Nr3c2 Nt5c Nudt14 Polr1e Ppp1r14a
Ppp4r3a Pprc1 Ptgdr Rbm12b1 Rin3 Sall4 Scube2 Slc25a23 Slc29a2 Slc9a2 Smad7 Smyd3 Sphk2 Spmip11 Spryd3 Tnfaip8 Unc45bos Xylb Zc3h8 Zfp383 Zfp821 Zfp954

Study: GSE23101
